# AM580 GSE42619 mcf7:275

Organism: Homo sapiens
Source: Enrichr library MCF7 Perturbations from GEO
Set type: genes differentially expressed in MCF7 cells after a perturbation
Resource: http://www.ncbi.nlm.nih.gov/geo/

Up-regulated or higher (316):
C20orf144, AHSA2P, TUG1, YWHAH, RIMKLB, FUCA1, ZSCAN29, LOC100506929, CDR2L, H2AZ2, RAMP1, KREMEN2, STAT2, NAV3, PDIA3, LOC729866, RDX, C22orf46P, ATP10B, TSPAN9, NDUFA1, CDK5RAP3, BGN, IGK, SCP2D1,
NAA11, ISG20L2, ZBTB34, GSTM2P1, BRAF, PAWR, SYNJ1, KCNA2, PRELID3A, LMF2, MKRN3, LOC554174, CD47, DENND11, PRXL2A, METTL16, KIF21B, GPN3, DUS2, TAF12, SEMA4G, C11orf24, TRAK2, NKAIN4, SH3RF2,
CEP57, CYTH3, OR2A14, MFAP1, ZNF333, CCHCR1, MYCN, SCN2A, GALR2, ARMC8, GSTM2, PRAMEF10, DAO, TUSC1, NECAP1, MEGF10, SNTG1, RENBP, CCDC127, RASL11B, AP1M2, RGMB, SLC25A32, NAA25, ANKRD30B,
H2AX, ESRRG, FLJ12825, GJA5, DRP2, TAF5, OST4, NXPE2, TMX2, PCAT4, SRRD, TMTC4, SYNJ2BP, RPP21, CCS, NDNF, DOCK11, BBOX1, DISC1, FOXD4, REG1A, NYNRIN, CARD17P, SPATA32, LINC03040,
GIN1, ALKBH3, GABRR2, RGS10, LINC03124, ANKIB1, RAB3GAP1, CREB1, TRRAP, SEC24D, THTPA, NF1, SIDT1, RBPMS, TMEM45B, PIGO, OPRL1, KHDRBS2, MED6, NRDE2, RAB3A, NDUFS5, SIT1, PABPC1L2B, ATP2A2,
RARB, C3orf70, FZD5, CPXM2, FGFR4, STARD3NL, LY86, LAMTOR3, PABPC4, IRF3, MAGED2, RAB22A, TRIM62, NGLY1, TRPC7, BBS9, OR6K2, SLC6A1, ZCRB1, FAM114A1, VAMP2, STXBP2, NR4A2, DSCAML1, HDGF,
TMEM147-AS1, PIK3R4, GRK3, LINC02908, LMX1A, ALOX12P2, SLC17A6, LNX2, AMBP, TSC22D1-AS1, LIG3, IGSF11-AS1, TIMM10, GLA, CSPG5, TAS2R43, TMEM200C, TSC2, GABRR3, TMEM121B, ISL1, COA3, PRG4, PGAP4, SNAPC5,
CDC25B, ZNF280A, KIAA0319, SPP2, DNAJC8, GUCA2A, TBPL1, LIPF, BEND2, ILF3-DT, COL11A1, PTPRN, AIDA, SOAT1, ARID2, UBXN8, HMG20B, OVOL2, BHLHE23, LINC00305, PAOX, FAM50B, ZNF746, RPSAP52, PLXNB1,
ECSIT, MAGI2, MAEL, MRPS28, PWAR6, DCTN4, CCL25, AGBL5, PCDH8, STK10, ANGEL1, APOBEC3B, PBXIP1, MYL9, STC1, FOXR1, WNT3A, LINC01094, LCN12, SDHAF3, NPPA, KRTAP4-12, MAGEE1, IBA57, SDE2,
GOLT1A, KRABD3, OMG, TYMSOS, MCCD1, KRTAP13-3, TTTY11, CDK2AP1, MYNN, SLC6A16, PSMB3, BAZ1B, PHLPP2, ZCCHC9, USP22, SELENOT, CCDC138, TPRG1-AS1, CETN3, CUL9, TM6SF1, RPS20, LINC00475, NANOS1, LOC100131150,
GPR88, SEC14L1, VCY, IDI2-AS1, DOC2B, LINC00189, KLHDC1, IGSF22, POLR2M, SH2B2, CISD1, NFATC4, ST3GAL2, ARL17B, ACBD3, GRHL1, PNPLA6, SLC26A1, OGFR, MAS1L, PATZ1, MXD3, KIR3DL3, DHRS13, RPS16,
GIT2, CPSF4, S100A16, ZNF417, TMEM186, ACAA1, ZNF444, NRAP, ZFC3H1, CDK18, CDA, MYL11, FAM81A, EDC4, ATP5IF1, LOC541473, FUCA2, CRAMP1, RBAK, TMEM129, TMEM53, FBP1, KIF2A, DNAJB9, VPS72,
MS4A3, LRFN2, STAP2, ATP1A1-AS1, LOC101929122, PIGV, CNNM4, OTOS, SMCO4, SLC29A1, ATP6V1E1, PUDP, APPL1, LCE1F, RALGDS, BST2

Down-regulated or lower (284):
TNN, PRSS42P, MYT1, TOP1P2, ORM1, CCNB3, ID3, KDM6B, SLC25A20, OGN, ARMCX5, CD9, MRI1, PPP1R12C, DCST1, SLC39A5, PDLIM7, LOC728613, LRRC40, KCNS1, TMEM145, EML5, MVP, GOLM2, HDAC10,
PDIA6, SPAG4, LY6G6C, DBI, ATG2A, SLC49A4, H2BC26, CBX4, LRRC2, RPL22L1, SOD3, CTRB2, LRRC4, CIMIP5, SCYL3, OCM2, ORF1, STRC, UST, PHTF1, NLGN1, KRT5, FAR2P1, RASSF4, MAGEA2B,
EPHA2, NPR2, PDE3B, SERPINB3, TES, HTRA1, FITM1, ORC3, BOK, NSMAF, WASH3P, DYRK4, BMP15, HEATR3, ARPC1B, RCE1, NCAM1, GTSF1L, ECSCR, ZFYVE1, PLOD3, H4C15, GSG1, RASAL3, CYP7A1,
STON1-GTF2A1L, SLITRK6, TNFRSF19, LINC02078, FRRS1, RAPGEF6, CA5B, COL4A2, INGX, NR0B1, DLG5, CEP78, RTP4, MRPS17, OPTN, SLC15A1, SCML2, IL17B, ZNF740, FADS3, ACVR2A, ARMC2, FETUB, DMP1, TAFA4,
UPK3B, IRS4, ACTG1P4, SORCS3-AS1, GRIN2C, EIF1B, FAM111B, ABCA17P, PRDM10-DT, TNKS2, MANEAL, LRRC25, CYAT1, STOX1, OCIAD2, PPT2, ADGRG3, PYGL, ZNF830, ENKD1, FBXO2, SEPTIN14P20, SLMAP, REXO4, PCDHGC4,
WNT16, BPIFB3, PSMA3-AS1, EHD4, FLJ11710, CLEC1B, EFEMP2, TARBP1, NDUFAF4, OSBPL10, LOC101928035, TMEM9B, TIMCC, GPR18, ANKRD28, PDX1, GALNTL5, SERPINC1, GALR3, IL36R, NT5C, PWP2, EXOC3-AS1, BCORL1, ADSL,
OR5P2, ACR, FBXW5, ZBED10P, G6PC2, DTX2P1-UPK3BP1-PMS2P11, SEMA6D, TMEFF1, CNOT1, CEP126, GPN2, FLACC1, WT1-AS, TOM1L1, NGFR, HSF5, DGKB, MRPL23, UBAP2, SLFN5, POLD2, IL10RB-DT, LOC101929550, CCDC148, LILRB4,
TFAP2B, ZNF415, CSPG4P5, DGCR6L, FNDC3A, ZBED5, MPDU1, ADGRE1, BAGE4, PCDHGB7, CACNA1A, CUZD1, ANP32A-IT1, ZNF595, KPNA5, LRRC42, XPO5, TMA7, KLRK1, NAA60, CAGE1, FAM241B, POMP, TRAPPC2, SQSTM1,
TAP1, TGFBR1, EPX, PSG1, IFNA6, NUP35, USP32P1, GRN, POLB, ETV3L, MBLAC2, ZFPM2, TM9SF4, SIX5, CD1C, CPED1, ASB2, P2RY8, KRTAP13-4, TFEB, VSIG10, FNBP4, LYSMD1, CABP7, PTBP1,
SMIM13, CFHR5, SLC4A10, MARCKS, WRAP73, TMSB4X, RXFP3, AIFM2, ADAP2, TUFT1, LOC101928303, LACTB, DCXR, RSU1, GCKR, MAGEB18, FLJ44715, GUSBP5, NCKAP1, LEO1, ZNF707, ZNF165, VCPKMT, KRTAP9-8, SLC25A1,
NEO1, CRX, RFTN1, EML2, ABCA13, S100Z, TMEM64, GJA8, MIR9-3HG, IQCK, OTP, SYT15, TNFSF12, SYMPK, GPR137C, ZNF609, BID, NOL3, DLGAP3, CXorf58, CTF1, AGTR2, HRG, ARMC9, ADCYAP1R1,
OR8J1, TBC1D31, PDE6D, TMEM270, AJAP1, TMEM170A, RPA2, TNFSF11, PINX1

Study: GSE42619
